Organism: Homo sapiens
Source: Harmonizome dataset CM4AI KOLF21J CRISPRi Gene Perturbation Atlas
Set type: gene perturbation
Association: gene-gene perturbation associations by differential expression of gene A following perturbation of gene B
Measurement: gene expression by RNA-seq

Increased expression (227):
SLC5A7, LRRC52, KCNJ4, MBD3L3, LILRB5, GIMAP2, FBLN7, F7, TDRD9, LCN12, SPP2, ATP9B, MILR1, SLC26A4, CTRC, LIPH, DUXB, NPPC, SERPINA10, SLC46A2, TMEM176A, TRIM15, SLC35G5, LACTBL1, SYCE3,
TMEM132C, CLCF1, ERAP2, CCDC87, CCDC83, GPT, TMEM52B, AMPD1, ANKRD30B, PASD1, TDO2, CHRNA10, DLL4, PNOC, C1GALT1C1L, B3GNT6, CORO6, LGALS4, MYO1G, GRP, SP6, GYS1, CACNG3, MAP3K7CL, CATSPERT,
PLCZ1, SLC2A2, SLC2A5, TMPRSS3, TREX2, ARMCX5-GPRASP2, SMTNL1, CD70, TRPA1, LTB, MLN, ALX4, ERLN, PNMA6F, FAM240A, ADAMTSL4-AS2, CPNE8-AS1, H2BK1, TMA7B, TENT5D, CHCT1, BEND2, SOAT2, MOV10L1, PCDHA7,
ACTL8, ISM2, NTRK2, PUF60, ELF5, ENPP3, CD274, AGTR1, VCX2, ERVFRD-1, GOLGA6L4, PNPLA1, TAS1R2, TAS1R1, BLNK, TSPO2, CDSN, C1QTNF1, MIA, AWAT2, TLR8, PARP3, RGSL1, FAM177B, TRADD,
C16orf78, CLEC4D, FIBIN, PCDHGA4, PCDHGA2, SHISA8, OR52K1, CALHM1, POU4F1, WFDC6, CDC20B, EBLN1, EFCAB3, HSD17B13, SERPINB11, C11orf96, AQP8, CRYBB3, CDHR5, BCO1, IL19, GRIN3B, SI, QRFP, CSF1R,
GPR150, SERPINB5, TM4SF19, NKAIN3, SLC17A3, ZPBP, SIGLEC15, PDCD1LG2, SULT1E1, SLC22A24, CATIP, FBXO47, KLK2, PRR35, BSPH1, TICRR, RWDD2A, CRYBA1, CHST5, NLRP8, SMYD1, CIDEA, HSPB9, OR1B1, TOPAZ1,
PRAM1, EPO, DDX4, PPEF2, MT1A, JUP, PATE1, MLC1, DMRTC1, CDCP2, AOC1, GALNT9, ERMN, BMX, AKR1B15, LOXL4, MRLN, DDX60, KCNK9, NACA2, ARHGDIG, NR1D2, MOSPD3, GFRA2, STK32C,
GOLGA8A, SPMIP11, CD34, CPNE3, KCNMB2, SWI5, CALM3, CETN2, LRRC57, CAV1, PTTG1, CSPG4, CLCNKB, ZNF98, C5AR2, MNT, NAA60, TM7SF2, SHLD3, LAMB2, PHIP, SEMA3A, ANKRD54, MRPS16, C19orf25,
SLC27A5, ZFP1, CTDP1, PSMD1, LMO4, CHMP2B, BEST1, ELF2, KIRREL3, PHAX, B3GALNT2, DCP1A, SEC11C, MED8, LIPI, NHLH2, KCTD12, TCF19, RCC1L, ZFP14, FIGNL1, UQCC1, ZNF789, MAOB, SSR2,
GNA11, PSMA5

Decreased expression (88):
TIE1 SERF1A P2RX5 ARRDC4 TMA7 CNKSR2 CAPN6 AKAP14 OCA2 REM2 TLE5 ABLIM3 SLA2 RNF170 ACSS3 ANKRD37 NPSR1 SP7 TTLL8 ATOH7 CYP26A1 KISS1R CHRNB3 UCP3 HORMAD2
PLAAT4 MCHR1 CAPN9 MGAM DUSP8 APOBEC3G PROC ASIC4 SLC22A25 PYDC1 INHBA FOXA2 SEPTIN12 GRM6 CLIC2 MYH7B CFAP47 NOX1 ANKRD53 LAIR1 AMH MRAP EFCAB12 C11orf42 TMEM255A
KIF12 AGBL4 LRRC4C BOD1L1 VANGL2 MYO10 PAK1IP1 INPP5A MTARC2 TNC C20orf203 ARL1 PLAC8 SHISAL2A TDP1 PRR3 TFAP2E RIMOC1 PRRG1 NOS1 CDK5RAP1 PPP1R8 PRDX4 PLRG1 TLCD4
CHRM5 EIF2B5 KLHL9 ZNF519 SAXO6 ARHGAP29 VWA2 EML5 USP2 AK6 TMSB15C ING1 TANGO6

Gene list: GLI1
GLI family zinc finger 1. This gene encodes a member of the Kruppel family of zinc finger proteins. The encoded transcription factor is activated by the sonic hedgehog signal transduction cascade and regulates stem cell proliferation. The activity and nuclear localization of this protein is negatively regulated by p53 in an inhibitory loop. Multiple transcript variants encoding different isoforms have been found for this gene. [provided by RefSeq, May 2009] (NCBI Entrez Gene Database, 2735)
